Gene set: CPC006 COV644 6H-temsirolimus [ci779]-10.0
Species: Homo sapiens
Database: Enrichr library LINCS L1000 Chem Pert
Set type: genes differentially expressed after treatment with a drug or compound
Resource: https://clue.io/

Up-regulated or higher (84):
HSPA13, PPFIBP2, CAST, SLC29A1, TFEB, ABCC6, NPAS2, KNG1, KPNB1, PRPF18, IL15, AGRN, LAMP2, MDN1, RPA2, TADA3, KCNMA1, HUS1, IGF2BP2, LMO4, MEAK7, SASH3, SOS2, ZNHIT6, TPI1,
SIGLEC8, DTNA, ECPAS, LAX1, RACGAP1, SLC38A6, KLK8, NPHS1, ECHDC1, LGR4, FGFR4, ITCH, ARHGAP33, KCNK5, PRCP, HAVCR1, CYCS, DENND2D, ABR, TNFAIP8, NPR1, PTMA, PIK3R4, CACNA1G, RIMS2,
ASF1A, LIMCH1, PODNL1, TAPBPL, PLSCR2, AHCYL2, IGHMBP2, CAPN10, DPT, ADRA1A, HES1, ARHGAP22, IL16, TCP10L3, IMPG1, RHOV, PPIA, POU4F2, LOC145678, KIAA0319L, ARHGAP19, H2BC8, KCNK7, SPICE1, ZNF768,
LDB3, FKBP1A, ZNF365, MAB21L1, PLXNB1, GYG2, NPHP4, NRXN2, POU4F3

Down-regulated or lower (82):
- ADAMTS9 (ADAM metallopeptidase with thrombospondin type 1 motif 9)
- AGXT (alanine--glyoxylate aminotransferase)
- AKR1C1 (aldo-keto reductase family 1 member C1)
- ALDH3A2 (aldehyde dehydrogenase 3 family member A2)
- ANKRD36BP2 (ankyrin repeat domain 36B pseudogene 2)
- ANXA11 (annexin A11)
- AP3S2 (adaptor related protein complex 3 subunit sigma 2)
- APOC4 (apolipoprotein C4)
- APOD (apolipoprotein D)
- APOE (apolipoprotein E)
- APOOL (apolipoprotein O like)
- APRT (adenine phosphoribosyltransferase)
- ASGR2 (asialoglycoprotein receptor 2)
- ASH1L (ASH1 like histone lysine methyltransferase)
- ATF4 (activating transcription factor 4)
- ATP5MJ (ATP synthase membrane subunit j)
- ATP5PF (ATP synthase peripheral stalk subunit F6)
- ATRX (ATRX chromatin remodeler)
- ATXN7L1 (ataxin 7 like 1)
- BABAM1 (BRISC and BRCA1 A complex member 1)
- BCAT1 (branched chain amino acid transaminase 1)
- BCL7A (BAF chromatin remodeling complex subunit BCL7A)
- BEND5 (BEN domain containing 5)
- BEX4 (brain expressed X-linked 4)
- BRCA1 (BRCA1 DNA repair associated)
- BRCA2 (BRCA2 DNA repair associated)
- BZW1 (basic leucine zipper and W2 domains 1)
- CACNA1I (calcium voltage-gated channel subunit alpha1 I)
- CCL7 (C-C motif chemokine ligand 7)
- CD7 (CD7 molecule)
- CDK2 (cyclin dependent kinase 2)
- CENPS (centromere protein S)
- CEP135 (centrosomal protein 135)
- CFAP410 (cilia and flagella associated protein 410)
- CHCHD7 (coiled-coil-helix-coiled-coil-helix domain containing 7)
- CHD3 (chromodomain helicase DNA binding protein 3)
- CNTLN (centlein)
- DDX19A (DEAD-box helicase 19A)
- DNAJC9 (DnaJ heat shock protein family (Hsp40) member C9)
- DSP (desmoplakin)
- EIF2D (eukaryotic translation initiation factor 2D)
- ELK4 (ETS transcription factor ELK4)
- ESRRA (estrogen related receptor alpha)
- FAM13A (family with sequence similarity 13 member A)
- FAM163A (family with sequence similarity 163 member A)
- FBLN2 (fibulin 2)
- FEV (FEV transcription factor, ETS family member)
- FOXJ3 (forkhead box J3)
- GABRA4 (gamma-aminobutyric acid type A receptor subunit alpha4)
- GGTLC2 (gamma-glutamyltransferase light chain 2)
- GOLGB1 (golgin B1)
- GTF2E2 (general transcription factor IIE subunit 2)
- GYS1 (glycogen synthase 1)
- H1-6 (H1.6 linker histone, cluster member)
- HCG4B (HLA complex group 4B)
- IGF2R (insulin like growth factor 2 receptor)
- ILK (integrin linked kinase)
- KRTAP2-4 (keratin associated protein 2-4)
- LDAH (lipid droplet associated hydrolase)
- LIPA (lipase A, lysosomal acid type)
- MAMLD1 (mastermind like domain containing 1)
- NFE2L2 (NFE2 like bZIP transcription factor 2)
- NPRL2 (NPR2 like, GATOR1 complex subunit)
- NUDT21 (nudix hydrolase 21)
- OR10J1 (olfactory receptor family 10 subfamily J member 1)
- PGRMC1 (progesterone receptor membrane component 1)
- PLPP1 (phospholipid phosphatase 1)
- PNKP (polynucleotide kinase 3'-phosphatase)
- PRKCQ (protein kinase C theta)
- PTPRF (protein tyrosine phosphatase receptor type F)
- QTMAN (queuosine-tRNA mannosyltransferase)
- RAB27A (RAB27A, member RAS oncogene family)
- RIDA (reactive intermediate imine deaminase A)
- RNH1 (ribonuclease/angiogenin inhibitor 1)
- RPP38 (ribonuclease P/MRP subunit p38)
- TGFBR2 (transforming growth factor beta receptor 2)
- UBE3B (ubiquitin protein ligase E3B)
- VGLL4 (vestigial like family member 4)
- ZMIZ1 (zinc finger MIZ-type containing 1)
- ZNF821 (zinc finger protein 821)
- ZNF83 (zinc finger protein 83)
- ZNF862 (zinc finger protein 862)
